# CPC006 PC3 24H-zm 336372-102.71

Organism: Homo sapiens
Source: Enrichr library LINCS L1000 Chem Pert
Set type: genes differentially expressed after treatment with a drug or compound
Resource: https://clue.io/

Up-regulated or higher (54):
- AASS (aminoadipate-semialdehyde synthase)
- ADCY2 (adenylate cyclase 2)
- ADH5 (alcohol dehydrogenase 5 (class III), chi polypeptide)
- AK2 (adenylate kinase 2)
- ALDH3A2 (aldehyde dehydrogenase 3 family member A2)
- APOE (apolipoprotein E)
- APOOL (apolipoprotein O like)
- ARFGEF1 (ARF guanine nucleotide exchange factor 1)
- ASRGL1 (asparaginase and isoaspartyl peptidase 1)
- BIRC2 (baculoviral IAP repeat containing 2)
- BTF3P11 (basic transcription factor 3 pseudogene 11)
- C2CD5 (C2 calcium dependent domain containing 5)
- CA14 (carbonic anhydrase 14)
- CA4 (carbonic anhydrase 4)
- CCND1 (cyclin D1)
- CCND2 (cyclin D2)
- CDH3 (cadherin 3)
- CEP104 (centrosomal protein 104)
- CEP76 (centrosomal protein 76)
- CLCNKB (chloride voltage-gated channel Kb)
- COLGALT2 (collagen beta(1-O)galactosyltransferase 2)
- CRTC3 (CREB regulated transcription coactivator 3)
- CRY2 (cryptochrome circadian regulator 2)
- CTRB2 (chymotrypsinogen B2)
- CYP2W1 (cytochrome P450 family 2 subfamily W member 1)
- DAPK1 (death associated protein kinase 1)
- DNMT3L (DNA methyltransferase 3 like)
- DPT (dermatopontin)
- DRD2 (dopamine receptor D2)
- DYNC2LI1 (dynein cytoplasmic 2 light intermediate chain 1)
- EDA (ectodysplasin A)
- ERLIN1 (ER lipid raft associated 1)
- FBXO9 (F-box protein 9)
- GADD45B (growth arrest and DNA damage inducible beta)
- GRID2 (glutamate ionotropic receptor delta type subunit 2)
- HTR5A (5-hydroxytryptamine receptor 5A)
- JUN (Jun proto-oncogene, AP-1 transcription factor subunit)
- KIAA0753 (KIAA0753)
- NALF2 (NALCN channel auxiliary factor 2)
- NPEPL1 (aminopeptidase like 1)
- PHKB (phosphorylase kinase regulatory subunit beta)
- PRX (periaxin)
- PSMG1 (proteasome assembly chaperone 1)
- PTBP2 (polypyrimidine tract binding protein 2)
- RAD50 (RAD50 double strand break repair protein)
- RPA1 (replication protein A1)
- RREB1 (ras responsive element binding protein 1)
- SNCA (synuclein alpha)
- TAF1A (TATA-box binding protein associated factor, RNA polymerase I subunit A)
- TANC2 (tetratricopeptide repeat, ankyrin repeat and coiled-coil containing 2)
- TANK (TRAF family member associated NFKB activator)
- UBE2C (ubiquitin conjugating enzyme E2 C)
- UBQLN2 (ubiquilin 2)
- XK (X-linked Kx blood group antigen, Kell and VPS13A binding protein)

Down-regulated or lower (40):
GGTLC2, ANXA5, PDE4DIP, CABIN1, CALU, CAPNS1, CD7, BLNK, CHIC2, MAPKAPK2, BATF, ARHGAP33, DSCC1, HESX1, DDX3X, EXOSC4, CA12, BTBD7, NUS1P3, CDKL5, DSG2, CIAPIN1, OXCT1, EIF5A, CDK3,
C3, ARHGAP28, CAPRIN1, RFC2, HBB, CCND3, CDC16, NCK2, KIAA0319L, CCL8, KXD1, BLOC1S1, RECK, KIFBP, CLEC7A
